# mepyramine-5869

Organism: Homo sapiens
Source: Harmonizome dataset CMAP Signatures of Differentially Expressed Genes for Small Molecules
Set type: small molecule perturbation
Association: gene-small molecule associations by differential expression of gene following small molecule perturbation
Measurement: gene expression by microarray

Increased expression (100):
- ACAD10 (acyl-CoA dehydrogenase family member 10)
- ACADS (acyl-CoA dehydrogenase short chain)
- ADCK2 (aarF domain containing kinase 2)
- AIM2 (absent in melanoma 2)
- APOM (apolipoprotein M)
- ARAP1 (ArfGAP with RhoGAP domain, ankyrin repeat and PH domain 1)
- ARHGAP35 (Rho GTPase activating protein 35)
- CA11 (carbonic anhydrase 11 (inactive))
- CCDC85B (coiled-coil domain containing 85B)
- CCN1 (cellular communication network factor 1)
- CCR7 (C-C motif chemokine receptor 7)
- CD22 (CD22 molecule)
- CDC42 (cell division cycle 42)
- CES3 (carboxylesterase 3)
- CHST11 (carbohydrate sulfotransferase 11)
- COL11A2 (collagen type XI alpha 2 chain)
- CSNK1E (casein kinase 1 epsilon)
- CTSS (cathepsin S)
- CXCL11 (C-X-C motif chemokine ligand 11)
- CXCL8 (C-X-C motif chemokine ligand 8)
- DST (dystonin)
- FSTL3 (follistatin like 3)
- FZR1 (fizzy and cell division cycle 20 related 1)
- GABPA (GA binding protein transcription factor subunit alpha)
- GAD1 (glutamate decarboxylase 1)
- GGA2 (golgi associated, gamma adaptin ear containing, ARF binding protein 2)
- GLS2 (glutaminase 2)
- GMPR (guanosine monophosphate reductase)
- GSTA3 (glutathione S-transferase alpha 3)
- H1-0 (H1.0 linker histone)
- H1-3 (H1.3 linker histone, cluster member)
- HBS1L (HBS1 like translational GTPase)
- HCFC1 (host cell factor C1)
- HDAC5 (histone deacetylase 5)
- HSD17B14 (hydroxysteroid 17-beta dehydrogenase 14)
- HTR1B (5-hydroxytryptamine receptor 1B)
- HTR4 (5-hydroxytryptamine receptor 4)
- IL6 (interleukin 6)
- IL7R (interleukin 7 receptor)
- KANSL1L (KAT8 regulatory NSL complex subunit 1 like)
- KCNN1 (potassium calcium-activated channel subfamily N member 1)
- KCTD17 (potassium channel tetramerization domain containing 17)
- KMO (kynurenine 3-monooxygenase)
- LAMB4 (laminin subunit beta 4)
- LIG4 (DNA ligase 4)
- LIME1 (Lck interacting transmembrane adaptor 1)
- LMAN1 (lectin, mannose binding 1)
- LRP6 (LDL receptor related protein 6)
- LRRC61 (leucine rich repeat containing 61)
- LRRK1 (leucine rich repeat kinase 1)
- MDM2 (MDM2 proto-oncogene)
- MECOM (MDS1 and EVI1 complex locus)
- MEFV (MEFV innate immunity regulator, pyrin)
- MEGF9 (multiple EGF like domains 9)
- MFHAS1 (multifunctional ROCO family signaling regulator 1)
- MOBP (myelin associated oligodendrocyte basic protein)
- MUC1 (mucin 1, cell surface associated)
- MYL4 (myosin light chain 4)
- NEB (nebulin)
- NEK11 (NIMA related kinase 11)
- NOTCH4 (notch receptor 4)
- NRP2 (neuropilin 2)
- NT5M (5',3'-nucleotidase, mitochondrial)
- NTRK2 (neurotrophic receptor tyrosine kinase 2)
- PASK (PAS domain containing serine/threonine kinase)
- PBXIP1 (PBX homeobox interacting protein 1)
- PEX13 (peroxisomal biogenesis factor 13)
- PMP2 (peripheral myelin protein 2)
- PPIL2 (peptidylprolyl isomerase like 2)
- PPP1R7 (protein phosphatase 1 regulatory subunit 7)
- PRICKLE3 (prickle planar cell polarity protein 3)
- PRM2 (protamine 2)
- PTPRR (protein tyrosine phosphatase receptor type R)
- RAB29 (RAB29, member RAS oncogene family)
- RBFOX1 (RNA binding fox-1 homolog 1)
- RBMS2 (RNA binding motif single stranded interacting protein 2)
- RGS14 (regulator of G protein signaling 14)
- RHOT2 (ras homolog family member T2)
- RNASE4 (ribonuclease A family member 4)
- RPS14 (ribosomal protein S14)
- RRP12 (ribosomal RNA processing 12 homolog)
- RTN2 (reticulon 2)
- SLC2A8 (solute carrier family 2 member 8)
- SLC48A1 (solute carrier family 48 member 1)
- SLC7A8 (solute carrier family 7 member 8)
- SS18 (SS18 subunit of BAF chromatin remodeling complex)
- STK16 (serine/threonine kinase 16)
- TACC1 (transforming acidic coiled-coil containing protein 1)
- TEX15 (testis expressed 15, meiosis and synapsis associated)
- TGFB2 (transforming growth factor beta 2)
- TIMM50 (translocase of inner mitochondrial membrane 50)
- TMCC1 (transmembrane and coiled-coil domain family 1)
- TMEM53 (transmembrane protein 53)
- TNFAIP3 (TNF alpha induced protein 3)
- TNFRSF9 (TNF receptor superfamily member 9)
- TRIO (trio Rho guanine nucleotide exchange factor)
- UBOX5 (U-box domain containing 5)
- URB1 (URB1 ribosome biogenesis factor)
- WEE1 (WEE1 G2 checkpoint kinase)
- ZMIZ2 (zinc finger MIZ-type containing 2)

Decreased expression (99):
AAAS ACADSB AEN AMT APLP1 APOLD1 ARMC7 ASF1B BICRA BPGM CDCA3 CDK3 CHAC1 CIRSR CLCN2 CTSD CTSK CYTH2 DENND1B DNAJC24 ECM1 EFNA4 EMSY EVPL FAAP100
FADS2 FAM114A2 FBRS FGF13 FHOD1 GPATCH3 GPR3 H3C8 HIRA HLX HYI IFNA14 IFT22 IGSF3 IREB2 ITPKB KLHL3 KMT5A LOC730101 LPAR6 LYL1 MACF1 MAP3K20 MAP4K2 MATCAP2
METTL25B MRNIP MVP NDE1 NDEL1 NME3 NOTCH1 NUBP2 NUDT2 NUP42 NXPE3 OR7E47P ORAI3 PAN2 PARPBP PCSK7 PELI1 PLSCR4 POM121 POR RNF122 RPRD2 SALL2 SCD5 SEC61A2
SEMA4D SLC16A10 SLC35G2 SNX16 SOBP SPAG4 SPATA7 SPTLC3 SYNPO TAGLN3 TBC1D19 THOP1 TMEM183A TOMM22 TOR4A TPST2 TRIM21 TUT1 USB1 USP18 ZFAND3 ZMYM3 ZNF430 ZSCAN31
